Influenza A_mouse_blood, 4 days post-infection_GSE57384_microbe:302
Mus musculus, Enrichr library Microbe Perturbations from GEO

Study: GSE57384
Set type: genes differentially expressed after infection
Resource: http://www.ncbi.nlm.nih.gov/geo/

Up-regulated or higher (391):
Erg28, 1110059E24Rik, Arln, Stmp1, Atp5mj, A530040E14Rik, AB124611, Acod1, Actg1, Adgre1, Adgre5, Ahnak, AI607873, Akr1a1, Alox12, Alox15, Alox5ap, Anxa1, Anxa2, App, Arg1, Arhgef12, Arpc1b, Arpc3, Arrdc3,
Asprv1, Atf3, Atox1, Atp1a3, Atp5f1e, Atp5if1, Atp5mc2, Atp6v1f, Bank1, BC005685, BC028528, Bcap29, Bcap31, Bcl2a1a, Bcl2a1d, Bin3, Birc5, Sp140l2, C1qa, C1qb, C1qc, C3, C3ar1, C4a, C5ar1,
Cald1, Camp, Cap1, Capg, Ca6, Casp1, Casp4, Ccl2, Ccl3, Ccl5, Ccl6, Ccl9, Ccnd2, Ccpg1, Ccr5, Ccrl2, Cd14, Cd180, Cd300ld, Cd300lf, Cd33, Cd37, Cd38, Cd44, Cd52,
Cd53, Cd5l, Cd68, Cd9, Cdkn1a, Ceacam1, Cfb, Cfp, Cgnl1, Ckb, Clec1b, Clec4d, Clec4e, Clec7a, Clic1, Clu, Cnih4, Cox17, Cox4i1, Cox5a, Cox6b1, Cox7b, Crip1, Csf2rb, Csf3r,
Cst3, Ctla2a, Ctla2b, Ctsd, Ctsh, Ctss, Ctsz, Cxcl1, Cxcl2, Cxcr2, Cyba, Cybb, Dap, Dazap2, Dbi, Ddx60, Dennd4a, Dhrs7, Dram2, Dstn, Dusp1, Dynlt1a, Ecm1, Ednrb, Efnb2,
Egr1, Eif2ak2, Emilin2, Emp3, Eno1, Entpd1, Etfb, F10, F5, Fabp7, Fam111a, Fam177a, Fau, Fcer1g, Fcgr3, Fcgr4, Fcrl5, Fis1, Fkbp2, Fn1, Fpr2, Ftl1, Fxyd5, Gabarap, Gabarapl1,
Gapdh, Gbp2, Gbp2b, Gbp3, Gbp7, Gda, Glrx, Gm10481, Gm10653, Gm10684, Gm12070, Gm5177, Cstdc4, Gm6195, Gm6682, Gvin-ps3, Gvin-ps5, Gnai2, Gng11, Gngt2, Lilrb4b, Gpcpd1, Gpx1, Grina, Grn,
Gsr, Gyg1, Gzma, H1f2, H2-Aa, H2-DMa, H2-L, H2bc4, Hcls1, Hdc, Herc6, Hp, I830077J02Rik, Idh1, Ier3, Ifi27l2a, Ifi30, Ifit3, Ifitm1, Ifitm2, Ifitm3, Ifitm6, Ifnar2, Igkv1-117, Igsf6,
Il1b, Il1r2, IL1F9, Irf7, Irgm2, Itga6, Itgam, Itgb1, Itgb2, Itm2b, Jaml, Klra2, Krtcap2, Lamp2, Lcn2, Lgals1, Lgals3bp, Lifr, Lilra6, Lilrb4a, Litaf, Lmnb1, LOC100038947, LOC433053, Lrg1,
Lsm12, Lsp1, Ltf, Ly6e, Ly6a, Ly86, Lyn, Lyz2, Malsu1, Map1lc3b, Mcemp1, Mcl1, Mdh1, Mfsd1, Mir682, Mmp8, Mmp9, Ifi211, Mpeg1, Mrc1, Mrgpra2a, Mrpl21, Mrpl33, Mrpl42, Mrps21,
Mrps33, Ms4a1, Msr1, Msrb1, Myadm, Myl12b, Myl9, Ndufc2, Nfil3, Nfkbia, Nfkbiz, Ngp, Nme2, Nmi, Nptn, Nupr1, Oas2, Oasl2, P2ry12, Pcbd2, Pde7b, Pdlim1, Pf4, Pfdn5, Pgk1,
Pglyrp1, Phf11a, Phf11d, Picalm, Pilra, Plac8, Plaur, Plbd1, Plek, Plk2, Plp2, Plscr1, Plxdc2, Pnp2, Pomp, Ppbp, Ppp1r2-ps3, Ppp1r7, Prg4, Prkar2b, Prr13, Psma7, Psmb4, Psmb7, Psmb9,
Ptgs2, Ptpn12, Ptpn22, Ptprj, Pts, Pycard, Pygl, Rab7, Rab8b, Rack1, Rassf4, Retnlg, Rgs1, Rgs18, Rigi, Rn4.5s, Rnf13, Rnf130, Rpl13, Rpl37, Rplp1, Rps10, Rps16-ps2, Rps2, Rps26,
Rps29, Rps5, Rsu1, Rtp4, S100a1, S100a10, S100a11, S100a4, S100a6, S100a8, S100a9, Saa3, Samhd1, Scpep1, Sdc3, Sdcbp, Septin11, Serpinb2, Sh3bgrl3, Sirpa, Skap2, Slamf9, Slc16a3, Slc6a6, Slfn1,
Slfn2, Slfn4, Slpi, Smdt1, Snap23, Snapc5, Snrnp25, Snrpd3, Sp140, Srgn, St3gal5, Stx7, Stxbp3-ps, Tagln2, Tgtp1, Thbs1, Themis2, Timp2, Tlr13, Tlr2, Tmbim4, Trappc6b, Trem1, Trem3, Trib1,
Trim30a, Trim30b, Trim30d, Trmt112, Tuba1b, Tuba1c, Tubb6, Txn1, Txndc17, Tyrobp, Vamp8, Vim, Wfdc17, Wfdc21, Zbp1, Zfp36

Down-regulated or lower (209):
Hnrnpu, Atp6-ps, Ogt, Arpp21, Ube2d3, Mgst2, Snora75, Slc25a37, Rbm25, Mir207, Tex261, Cd8b1, Prpf4b, Bex3, Prxl2a, Snora7a, Pin4, Phf20l1, Rnase6, Macf1, Dgkz, Ptprc, Srsf3, Vezf1, Srrm2,
Tox, Csnk2a1, Sesn1, Chd2, Anp32e, Ccr9, Lck, Srsf5, Anp32a, Arid1a, Hnrnpa2b1, Pdcd4, Creb1, Rag1, Tcf20, Crebbp, Dnaja1, Kmt2a, Cul3, Lat, 2610005L07Rik, Prrc2c, Evl, Pnisr, Cxcl13,
Slc38a2, D230041D01Rik, Klhl6, Tnrc6a, Mir703, Cd28, Kmt5b, Arhgef1, Ddx5, Bpgm, Cd3d, Trat1, Rorc, Rbm8a, Dek, S1pr1, Pan3, Rpl30, Nfatc3, Smarce1, Tuba1a, Mdm4, Gbp8, Snrnp70, Ppp1cb,
Top2b, Caprin1, Arl4a, Tpt1, Supt20, Med13, Il6st, mt-Co2, Ube2d2a, Hsph1, Peli1, Clk3, Gm12191, AI503316, Gatad2b, Nxf1, Pabpc1, Mier1, Myb, Alas2, Atf7ip, Hnrnpd, Aftph, Cd27, Chd4,
Pabpn1, Ahsp, Thy1, Dctn5, AY036118, Snord14e, Mns1, Akap8, Fyb1, Cox7c-ps1, Lbh, Rras2, Epb41, Clk1, Tmem258, Snrpf, Znrf1, AI504432, Cd3g, Rala, Tra2b, Kctd13, Eif4g2, Trp53inp1, Dgka,
Ddx46, Hnrnph1, Ets1, Rs5-8s1, Dapl1, Hmgb2, Mllt3, Prkcq, Lef1, Nsg2, Ciart, Eif5, Atrx, Gm10825, Satb1, Ppp1r12a, Rn7sk, Anp32b, Snora30, Arf3, Xlr4c, Rn18s, Dntt, Rbm39, Snora5c,
Clk4, Gm6793, Sf1, Npm1, Tcf7, Cbl, Hbb-b1, Hnrnpm, Luc7l3, Chd3, Rhoh, Hnrnph3, Add1, Cd3e, Endou, Itpr2, Grap2, Ccr7, Sfpq, Rsrc2, Glcci1, Epc1, Strbp, A630038E17Rik, Snca,
Slc9a9, A130014H13Rik, Themis, Trpc4ap, Dynlrb1, Malat1, Nipbl, Ikzf1, Cd8a, Hbb-bt, Aqp11, D130062J21Rik, Trav4d-4, Phxr4, Hnrnpf, Bnip3l, Hsp90ab1, Hnrnpul2, Rasgrp1, Ythdc1, Cdk11b, Hnrnpdl, Hba-a1, Smc4, Mm2pr,
Fubp1, Pcm1, Hspa8, Snora3, Bptf, Sh3kbp1, Eif4a2, Dpf2, Ift80
